ZNF623
Homo sapiens, CM4AI KOLF21J CRISPRi Gene Perturbation Atlas, Harmonizome

Up-regulated genes (176):
ANGPTL6, ITGA11, RGS4, CARD18, IFI27, HGF, NKX2-4, ATP2B3, C9, HMX1, OR8D1, CSNK2A2IP, MYMK, SRPX, IFT27, WT1, PURG, TMEM132C, CALHM5, PTP4A1, PAX5, OLAH, LTF, CATSPER3, ISL2,
GOLGA8K, PF4, BOLA1, HHLA2, ARHGAP12, KATNAL1, H2AC11, UBASH3B, FOLR2, ISX, DUOXA1, BEND2, FZR1, IL2RA, SHANK2, P2RX6, ISM2, CEACAM20, MOB3B, EHMT1, ERVV-1, RGP1, PLXNB3, MYF6, MOBP,
CD3E, VWA5B2, ASCL5, PGA5, STEAP4, ILDR1, AANAT, EFCAB3, GALNT5, SIRPB1, RSAD2, HARBI1, TRIM71, MYH13, DRC7, EPX, TAS2R43, FASTKD3, VSIG8, LGI1, GUCY2F, MYO1G, DLK2, CD84, TMC8,
ADAM8, SLC10A6, HEPHL1, ERMN, GOLGA8J, VN1R2, PALM2AKAP2, SERTM2, CD27, ST18, TCAF2, KCNA7, ZACN, POU2AF1, REM1, ELAPOR2, ADAM2, CLDN24, MYL2, SMIM32, PDILT, CMTM5, LMTK3, GLYATL3, CCDC186,
OTOF, ERVW-1, FAM111B, SERPINA10, APOD, SEC61A1, NXNL1, WFDC10A, RGPD4, ITIH2, LPA, DBT, SPATA22, OR10G3, TAS2R1, SEC14L3, GDF9, PRPF4, SKOR1, ESX1, ANKRD9, SLC45A2, RNF133, CLEC18A, IL9R,
LST1, EFCC1, GMDS, A1CF, SAMD7, WDR93, C9orf57, TMPPE, SAA1, LTB4R2, KITLG, GSK3B, JUP, RHCG, TAT, CD34, SLC25A41, IMPG2, SPEGNB, GPR162, GNMT, CARD16, DMTN, WDFY4, HIGD1C,
LARP1B, SMIM23, IGFL3, SYT9, IL11, BCAR1, RHOB, CIMIP2B, H2BC1, ZNF385B, PROX2, CLEC1A, CNDP2, OR4M2, SLC6A2, CYSLTR1, POGZ, RGS21, MCCD1, TESPA1, COL22A1, SLC22A24, PRKAG3, OR51I2, SQOR,
CLEC18B
